Set: BRD-K97588749
Species: Homo sapiens
Database: Harmonizome dataset LINCS L1000 CMAP Chemical Perturbation Consensus Signatures
Set type: small molecule perturbation
Association: gene-small molecule associations by differential expression of gene following small molecule perturbation
Measurement: gene expression by L1000 assay

Increased expression (218):
MGST2 ZBTB24 FIG4 SFMBT1 STX4 CFAP44 PCNX2 KIF13A ALDH5A1 HLA-DPA1 RNASET2 DCLK2 RBM47 NAAA HLA-DMA CLN3 CD207 ALDH3B2 FRMD4A PLP2 CTPS2 TTC21B MCOLN3 CELSR1 GPR143
SIDT1 TYR OCA2 AP3B2 EGLN3 CCNO HLA-DRB6 TYRP1 TSPYL1 PAFAH2 RNPEP ZSCAN18 FCGBP FAT1 ABCC1 RANBP17 PCDHB1 LINC01278 SLC35A2 PMEL HLA-DQB2 CDK2 SLC29A3 TTC39A ATM
GALC SCAF4 ACSBG1 ARAP2 KYNU LRIG1 CER1 LAMA1 CCDC7 CPLANE1 SLC25A1 ZNF83 MYOF SCTR EPOR CD1A L3MBTL1 SYNGR2 HLA-DQA1 DCT ZCCHC2 TNFRSF11A CD209 ZFP2 REPS1
CCL1 AGMAT POGLUT1 PGLS PHF10 CD44 ATP2C2 ITPR2 PTEN HLCS SLC16A6 EMP2 ALOX5 SCUBE2 FABP7 NR3C2 PATJ LYZ ANOS1 UCP2 CD86 BTBD18 CCDC22 ADAT1 SLC22A5
CCT5 HNRNPU FBXW10B ENTREP1 SOAT1 ELAPOR1 FBXW4P1 SLC5A7 SLC45A2 NLRP2 NETO2 ASTN1 KCNMB3 ALOX15B MLYCD CDK16 BIRC3 SETD4 PKD1P1 APOD UST CCNJ PIP FBXL8 FAM174B
NUDT13 LONRF3 DUOX1 POMT1 HLA-DRA ACSF2 ACACA SNX29 CBFB LIMCH1 CLEC16A PYCARD DCLRE1C ADCYAP1R1 TACC2 RAB5B SUOX MYO3A SALL2 KIAA0753 SYK CLIC3 MRE11 SLC30A9 AMBN
MAN2B2 NONO TLX1 CD96 SLC68A1 MLANA DAB2 NINL CST5 RPL23AP32 VDAC1 PPP1R9A LAMP3 MYBPC1 RASGRF1 DNAAF1 APLP2 TMEM268 VPS13D DXO LUZP2 GDPD3 TRHR WHRN NPY6RP
AACS DTNA YWHAZ BTNL2 UBR7 PPP1R13L EPS8L1 LIMK1 MAP3K9 CACNA1I BDNF CREB3L2 PHKA1 SCCPDH UBQLN2 CD1B U2SURP PPT2 IGFBP5 NPEPPS PEX11A ZNF419 SLC2A10 VAMP8 ERMAP
MCM9 NEDD4L LINC01963 SPTLC2 IGLL1 SERHL2 MANBA FARP2 MDN1 FRAT1 CCDC170 DOCK10 CDH1 AP1G2 KLF8 FCER1A ANKH HTATIP2

Decreased expression (274):
EMILIN1, NRG1, CPN2, MASP2, GADD45A, NR1I3, SLC2A2, FKBP14, AFM, F9, SLC10A1, SLC27A5, RPS15, HSD11B1, SHISAL1, MTTP, RPS15A, APCS, CFHR5, SUCLG1, PAFAH1B1, CYP3A4, CDO1, CYP7A1, SULT2A1,
BHMT2, OGDHL, SPP2, SERPINC1, F12, CCL16, G6PC1, SERPING1, SREK1IP1, FABP1, AGXT, ORM1, CYP2C9, SERPINA4, HAO1, KNG1, GCKR, TTR, UGT2B4, C6, HNF4A, PLG, F11, APOC3, F13B,
CXCL6, ITGA1, CYP4F2, SMTN, AOC3, AQP9, PAH, ALDOB, SLC16A7, HOXA1, ADAMTS2, FGB, RGS3, TXNL4B, CFHR4, BAAT, C8B, ESF1, CYP4A11, C8A, PPARA, C9, FGL1, HPD, SOX15,
CRHBP, TDO2, PROC, MLXIPL, CYP2D7, ABCG5, SLC34A1, HGF, GLYAT, SLC38A4, IDH3B, HPR, SLC22A7, CYP2C8, SLC22A1, TAF13, DHRS1, DES, F2, CDYL, VTN, G0S2, MAT1A, NR0B2, FGF7,
DMRT1, NOL11, LECT2, TSPAN2, CFHR2, FTCD, GUCY1B1, GYS2, SHBG, AKR1D1, TAC3, LAMB1, PCP4, WASL, CETN3, OTC, ADA, HAMP, TEX30, MUC6, ASGR1, AKR1C4, RFXAP, VNN1, APOB,
ASPN, ARG1, GCGR, APOF, CSNK1G3, KCNJ8, EPHA3, PIPOX, GPX7, MBL2, NID1, SCRG1, NCOA3, C7, CPB2, DDX1, CCN4, CRP, ADH1A, FXYD6, PRRC1, KIF26B, SERPINA10, ABCA6, CLEC1B,
HTR2A, PTH1R, TMPRSS6, MMP9, ELOVL6, ANGPTL3, STRN3, PURG, AHSG, POGLUT2, ST3GAL6, HYAL1, LPA, ATP5F1D, AGGF1, TINAGL1, NR1D2, ALDH8A1, AGT, GMFG, XPNPEP2, ENC1, MMP2, PENK, NR1I2,
CUX2, APOA1, SLCO1B1, APOA2, SPINK2, COL3A1, PROX1, APOH, ST18, TRPC4, MAN1A1, THPO, TBCA, MRPL20, BCHE, LPAR2, PRMT2IP, PCDH12, CEACAM21, MKKS, LIPC, EDNRA, CALD1, SLC17A9, HPX,
UFSP2, PON1, CHI3L1, CYP2A6, AMBP, CBARP, PROZ, SLC2A5, FLRT2, ANGPT1, PDK1, HSD17B6, DPYS, TNFAIP6, ITIH1, CYP1A2, EHHADH, PRKAB2, SASH3, TACO1, PRM2, ACSM5, GPSM2, CAMKK2, PCGF3,
TONSL, LUM, SVIL, LMTK1, MRPL46, RNASEH2B, CELP, PRRX2, MRPS31, COL2A1, LIPG, EGFL7, VPS72, ALB, CRYAA, TEX14, IRF9, CRYBB1, SMG1, TAF1, HOXC5, ADH1C, USP16, PPID, TIPRL,
ACACB, ITIH3, ADH1B, ART4, A1CF, TUBA4A, SIRT4, UQCRH, OPCML, CDH22, NABP1, MAML3, SMYD3, CYP3A43, CDH11, GREM2, OTOR, SAA3P, KIAA1614, P2RX1, CCDC85B, HAND1, DUT, LRPAP1
